Organism: Rattus norvegicus
Source: Enrichr library DrugMatrix
Set type: genes differentially expressed in rat or human cells and tissues after a compound
Resource: https://ntp.niehs.nih.gov/drugmatrix/

Up-regulated or higher (330):
Eci3, Hrg, Klk1b3, Ethe1, Bcas2, Ets2, Ywhae, Gemin6, Hsd11b2, Pgap6, Pcca, Tmem11, Zfyve21, Tacr1, Arpc1a, Slc25a45, Fth1, Thnsl2, Nit2, C1h11orf58, Katnbl1, Gipc2, Ilk, Rpl35a, Tsc22d1,
Gem, Vps51, Mrpl32, Trir, Snrpb, Slc22a1, Rhoc, Pold4, Cct2, Cth, Fbxw5, Picalm, Depp1, Psmb4, Aadat, Sdhb, Tgoln2, Baat, Eif4a1, Dus1l, Ddx27, Hadh, Afg3l2, Nptxr, Rnf5,
Lypla1, Anpep, Cstb, Rpl13a, Pklr, Psma4, Btg2, Acadm, Cycs, Plaat3, Slc3a1, Pabir1, Dram2, Atp5mc2, Fmc1, Rps17, Acta2, Sdf2l1, Mrps23, Sft2d1, Atf3, Ftcd, Defb1, Uqcc2, Mrps5,
Agxt2, Gadd45a, Cnn3, Pet100, Capn15, Hsd17b10, Kifc1, Yrdc, Perp, Ran, Nme1, Pccb, RGD1565157, Rps11, Fgf9, Ndrg1, Ifrd1, Dnpep, Rpl32, Sfrp2, Egf, Comt, Canx, Ptgr2, Atp5f1c,
Lamp1, Mag, Sephs2, Acat1, Commd6, Tfrc, Asxl1, Polr2f, Ctsd, Srsf5, Herpud1, Nudt4, Iah1, Cpeb4, Crem, Rgs2, Gdi2, Ncbp1, Uso1, Prodh2, Mrpl15, Cubn, Tagln2, Sert1, Mrpl16,
Timm13, Eif2s1, Xpo1, Hao2, Psmb7, Txnip, Mmp2, Ehhadh, Tmem9b, Ccn2, Dlg1, Fbp1, Sat2, UGT1A6, Ppp1cc, Ppp1ca, Ciao2a, Rida, Lamp2, Kcna2, Mrpl53, Abtb2, Lyrm1, Gclc, Rpsa,
Atp5mc1, Pnrc1, Slc25a25, Grm7, Mrps9, Btf3l4, Abcb6, Fahd2a, Serpini2, Tff3, Kgd4, Hmga2, Hspe1, Uqcrh, LOC302085, Rnaset2, Ppa1, Tmed2, Acsm2, Tmem50a, Adi1, Usp40, Atp5mf, Prdx1, Atp5f1a,
Psmd4, Bola3, Ccl2, Glod5, Msrb1, Sc5d, Pnpt1, Lamtor3, Gstp1, LOC685548, Psmd6, Trap1, Vps25, Park7, Dapk1, Cltrn, Vps29, Egfl8, Higd2a, Ghdc, Nlgn2, Bzw1, Smad5, Hspa8, Cox7b,
Ezr, Pcbp1, Inmt, Rin2, Ldhal1, Ndufb8, Zfp354a, Cdk1, Nap1l4, Clpp, Rps7-ps20, Hikeshi, Cnot8, Selenof, Rrp7a, Tarbp2, Dstn, Etnk1, Tgif1, Npm1, Rab5if, Lactb2, Cebpd, Zfp36, Kmt2b,
Adora3, Psph, C5h1orf210, Psmd3, Ripk4, Pecr, Lyz2, Atp1b1, Eif5, Snx2, Grhpr, Sertad1, Dio1, Hdac6, Napg, Nat8f3, Glyatl2, Ppp2ca, G0s2, Rps19, Cpq, Khk, Popdc2, Cmbl, Unc5a,
Gnpnat1, Tubb4b, Eif2s2, Dusp2, Luc7l2, Amacr, Nfe2l2, Sephs1, Inhbe, Dusp5, Sult1c2a, Dpp7, Pck1, Pgrmc1, F3, Sdhd, Snx6, Aifm1, Per1, Cdc50a, Adamts1, Cope, Hadhb, Cd99l2, Gsta3,
Rab5a, C18h18orf32, Scoc, Araf, Ren, Fbxo9, Grpel1, Usp3, Hprt1, Glrx3, Ldha, Fos, Acly, Ctsc, Tmlhe, Gsta2, Tuba1b, Tmem256, Hspa5, Mrps11, Dusp11, Txndc12, Srsf11, Tst, Ldhb,
Cox17, Rps20, Mpc1, Timm23, Jun, Ntmt1, Tbca, Scp2, Ubqln1, Pef1, Tnf, Ywhah, Cops4, Slc22a18, Uqcrc2, Nubp1, Id3, Ankrd37, Prpsap2, Rarres2, Pnrc2, Polr2c, Spag9, Ier2, Tmem252,
Hipk1, Ugdh, Ttc1, Ptgds, Nipsnap1

Down-regulated or lower (270):
Abhd14b, Abhd17c, Acaa1b, Acss2, Actr10, Acy1, Adss2, Agrn, Ahcy, Ak3, Ak4, Akap17a, Akap4, Akr1a1, Akr1b1, Akr7a3, Alas2, Amfr, Anapc5, Ankrd13c, Ankrd46, Anp32a, Anxa5, Apoe, Arl2bp,
Arl8b, Atp5mc3, Atp5po, Atp6ap2, Banf1, Bckdk, Bkgd, Bri3, Btf3, C13h1orf115, C13h1orf116, C1qbp, Ca2, Calb1, Calm3, Calml4, Camk2n1, Capg, Casr, Cavin3, Cbs, Cbx6, Cd74, Cdc42, Cdv3l1,
Cfl1, Ciao2b, Cib1, Cisd1, Clcnka, Clpx, Cnot10, Cnpy3, Coa5, Col4a1, Commd8, Copg1, Cox5a, Cryz, Csrp1, Ctdsp1, Ctsh, Cxxc5, Cyp2e1, Cyp4a8, Dab2ip, Dcn, Dcxr, Ddx6, Degs1,
Dgkg, Dhrs11, Dpp4, Dusp7, Echs1, Eef1b2, Eef2, Egln1, Ehd1, Epcam, Esd, Etfb, Fam20c, Flna, Fmo3, Furin, Fxyd2, Gabarap, Gal, Galnt11, Galnt2, Ggh, Glmp, Glul, Gnb1,
Gpat4, Gpm6a, Gpx3, Gstt3, H1f0, Hdac7, HIST1H4B, Hmgn1, Hmgn3, Hnrnpm, Hoga1, Hsbp1, Igfbp5, Immt, Ip6k1, Irf2bpl, Isyna1, Kank1, Kdelr1, Kiaa1191, Pnp, Lage3, Lamtor4, Larp4b, Ldhd,
LOC100910973, LOC103690178, LOC690109, Lrp2, Lrpap1, Lypla2, Maf, Manba, Mat2b, Mdh2, Mesd, Mgst1, Micos10, Minpp1, Mpst, Mrfap1, Mrps16, Msl2, Mtarc2, Myh9, Napa, Ndufa5, Ndufb10, Ndufb5, Nedd4,
Nedd8, Nherf1, Nit1, Nme2, Nomo1, Nrep, Osgin1, Pex5, Pgam1, Pgk1, Pip4k2c, Pitpnb, Pkig, Plau, Plbd2, Pllp, Plpp3, Pmvk, Ppp1r1b, Ppp2r5e, Ppp3ca, Prlr, Prph, Prss8, Psat1,
Psma1, Psmb3, Psme2, Psmg1, Ptpa, Pttg1ip, Puf60, Pxmp4, Pyroxd2, Rab29, Rack1, Rbbp6, Rbbp7, RGD1561181, RGD1564906, Rmnd5a, Rnf10, Rnf128, Rnf19a, Rpl10a, Rpl12, Rpl21, Rpl23, Rpl29, Rpl39,
Rpl6, Rps10, Rps15, Rps6, Rps8, RT1-Da, Rtcb, Rybp, S100a4, Selenop, Septin4, Sft2d2, Sgta, Skap2, Slc22a2, Slc25a10, Slc25a3, Slc4a2, Slc4a4, Slc7a12, Smpd1, Snrnp27, Snx3, Sostdc1, Sparc,
Spcs3, Spon1, Spp1, Spp2, Sptbn1, Sptlc1, St3gal6, Stard7, Stmn1, Stx7, Dst, Sumo3, Sypl1, Tgm2, Tmem134, Tmem147, Tmem167b, Tmem183a, Tmem50b, Tns1, Tprg1l, Tpt1, Tram1, Trappc1, Trappc13,
Trappc2, Triobp, Tsc22d4, Tspan3, Uba2, Ufsp2, Uhrf2, Umod, Upb1, Use1, Vdac2, Vdac3, Wdr13, Wls, Wsb2, Xpo7, Xylb, Ybx3, Zc3h15-ps3, Zfand6

Set: Hydrochlorothiazide-1500 mg/kg in CMC-Rat-Kidney-3d
